Gene list: MAP4K5 knockdown human GSE61497 sample 2053
Species: Homo sapiens
Database: Enrichr library Gene Perturbations from GEO
Study: GSE61497
Set type: genes differentially expressed after knockdown, knockout, mutation or overexpression of the named gene
Resource: http://www.ncbi.nlm.nih.gov/geo/

Up-regulated or higher (313):
PSMB1, GABARAP, SNF8, VGF, CYB5B, AP2S1, SRSF6, RPL18A, NHP2, TCP1, RAN, DYNLL1, TPT1, SDHAF2, ELOVL1, TGFBR2, PRDX1, KYNU, SF3B5, UQCRQ, SH3BGRL3, TXN, ATP5MC3, DKK1, TUBA1B,
CALB2, H3-3B, ELOB, EBP, NOP58, TTC1, COX7B, ANXA2P2, RANBP1, RPLP2, ATOX1, RBM3, PPIB, ISG20, MRPL27, PSMB5, AHSA1, SYPL1, POLR2B, PRR13, NDUFA11, NOP56, PCNA, UBL5, FUS,
RPL19, TOMM5, NEFL, H2BC12, MRPS34, TAF10, SS18L2, IGFBP6, SLC39A6, FST, POLR2F, PTGES3, DKC1, KCNK1, CUTA, GPRC5A, ACTB, RRS1, TMSB10, MITF, TUBB2A, LEPROT, JPT1, NEDD8, TMEM158,
NDUFB10, PTP4A2, HSP90AB1, NDUFB9, BZW1, MAGEC2, PRDX5, RPL23, DAD1, CKS2, LGALS3, CSTB, POMP, MAL2, VEGFC, MORF4L2, RPL17, HSPD1, SEC61G, DUSP4, HNRNPAB, U2AF1, TIMP2, S100A4, PTBP1,
GMNN, CD63, ANXA2, TRAPPC5, ATP6V0B, EXOSC6, PLEC, HNRNPM, S100A11, SMS, RPL10, ID1, ADI1, EIF5A, EBNA1BP2, ZNHIT1, PDCD6, FAM32A, LRRC47, ACTG1, ARPC1A, MRPL41, KDM1A, DDX5, PHPT1,
NDUFB2, CLTA, GALNT7, GLRX5, UBA52, STC1, HSPH1, TXNL4A, ATP5PF, M6PR, RPS11, H1-2, NUDC, UBE2E3, MGST1, MRPS6, ENO1, TMEM250, TMED7, NOP10, CIB1, FAM89B, TUBG1, MIF, UQCRFS1,
FEN1, UQCR10, RPS7, HPCAL1, NDUFAB1, COX5B, C1QBP, RTL8C, CFL1, ARF4, PARK7, COX6B1, DDX3X, RNASEK, NDUFA2, RPL13A, H2AX, SSR4, GTF3C6, MYL6, PSAP, GPAT3, SLC25A3, TUBA1C, TMEM208,
RPL13, RPS16, UCA1, RPS24, POP5, HSPA8, CHCHD2, ROMO1, ATL3, ATP6V0E1, ITGAE, PCBP1, AURKAIP1, BASP1, CDKN1A, CAPN2, SNU13, SRSF2, TARDBP, ISG20L2, DCTPP1, CAV1, ATP6V1E1, MPRIP, C1orf122,
PSMA5, ATG12, FAU, RPS14, PSMA7, RPL28, ARPC5, KRT18, RPLP1, HMGN2, SNRNP25, TIMM10, EIF3K, EIF4A3, POP7, NDUFV2, ARL4C, MTCH1, C19orf53, C19orf33, GPX1, PSMB4, PFN1, SLC5A3, BCAP31,
IMP3, TMEM14A, NOP16, RPS19, TRIAP1, YWHAB, LRRC59, CD70, S100A13, MT-CO3, MAGEA4, PON2, S100A16, VDAC3, SNRPG, MRPL36, SRM, TFRC, HSPA1A, RRAGA, RPS27L, IRAK1, TIMP1, PRSS23, RAB5IF,
RPS26, DCBLD2, AP3S1, GNG5, RRM2, RPS5, SFRP1, FTSJ3, STAMBPL1, RPL36AL, S100A6, CHMP2A, APRT, SNRPB, NDUFAF8, UFC1, CD55, NDUFS6, CPA4, TOB1, SRP14, ADRM1, RPS15, SEC61B, AIMP2,
DNAJA1, MYL12B, JTB, PLIN2, SLC25A5, AMMECR1, ATP1B3, ANKRD50, LIPA, CCT6A, RPS4X, LYPLA2, EIF6, RHOC, MRFAP1, BLCAP, HSPE1, AHNAK, UBB, TRMT112, GUK1, RPL8, PSMB3, CCN3, CCT3,
STRA13, POLR2L, ATP5MK, RBX1, PSMD2, RPS21, PODXL, RPL14, TNFRSF12A, DUSP5, S100A10, CLPTM1L, NDUFB7

Down-regulated or lower (287):
WWTR1 PHGDH NDUFS4 PFDN2 YWHAZ EEF1A1 PCBP2 INPP5F NACA NIBAN2 TSPAN13 NONO RANGRF TUFM CCT4 THBS1 HOXB2 LOXL4 KRT81 PHLDB2 ALDH1A3 SMYD2 EEF2 RPL29 HSPA5
COX8A RPL32 MZT1 EIF3H TGM2 LARS1 NDUFAF2 EEF1B2 TM9SF3 TMEM43 MTHFD2 ATP1A1 PTMA AMIGO2 CEBPB RPL37A MEOX2 COL9A3 RPL23A TSEN15 GNAS FTL PTPN12 TIMP3 RPL10A
NIBAN1 GPX4 ESD RPL22L1 BCAT1 DDR2 PSAT1 CRNDE OAZ1 RPL24 BTF3 AARS1 EIF3E IER2 RPL31 ADD3 BNIP3 GNE WDR54 RPL39 RPL21 NDUFB8 UGCG EIF4H SMC4
PMP22 RPS8 SNHG8 PAICS ASPM DGUOK EIF1 RPS23 TNC MIA LUC7L3 PYGB SARS1 RHEB CMPK1 PLOD2 HAX1 KCTD3 RPS29 ATP5F1B TUBE1 YBX1 SET EIF2A CCNG1
RPL3 GSN SLC20A1 RCAN1 ACSL3 TRIB3 ARPC3 EIF4EBP1 SLC38A1 GTF2E2 MAP4K5 MT2A ALDOA EEF1G HINT1 PPP1CC RANBP9 LAMB1 UQCRHL CNIH4 PEBP1 IARS1 TGFBI AKR1B1 SLC26A2
RPS13 CNN3 PRIM1 SACS CCT8 ENAH TMEM123 ERRFI1 YARS1 ANP32B ANKRD28 CCN1 UBE2L6 HLA-DRB1 PCNP AZIN1 GAPDH ATXN10 PDHB UGP2 NARS1 LONP1 NAE1 VCX CMTM7
CENPH ASNS RPLP0 RPS25 SNHG32 TKT ANXA11 NQO1 SMARCA1 TBCA RPL30 XPOT YWHAH RPS3A AXL IGF2BP2 CLIC4 FAM20C MIR21 P4HB SPOCK1 NID1 RPS27 ELP2 GADD45A
LAPTM4A SLC7A11 EIF2S2 RPS2 MYL12A GTSF1 TRAP1 RPL11 CCNB1IP1 RCN1 HHEX BEX3 NSA2 PABPC1 SPRY2 HEXB AHCYL1 ARGLU1 SLBP SRI RPL27 CSDE1 FBL UBC HMGN1
HLA-DRA RPL4 RSL24D1 MOCOS NNMT LDHB EBPL KLF9 CD74 DDIT4 SQSTM1 EIF3M RPL15 NOB1 BOD1 IL13RA2 TUBA1A RPL22 RPL36A PDIA4 ATP5MF P4HA1 NCKAP1 SNRPB2 SHMT2
THOC7 KHDRBS1 ANXA1 TAX1BP1 GARS1 GMPS HACL1 DCUN1D5 SNRPD2 NPM1 LTAP1 AKAP12 SNAPC1 IL24 ETFA TXNIP CCNI CALM2 CD164 FBXL5 IFI16 HIF1A RPS18 HAPLN1 CKAP4
DUSP6 PFDN4 EPRS1 ARL6IP6 HLA-DPA1 IER3 CDH13 PABPC1L CHPT1 RPL37 CTNNB1 COX7C KARS1 NIPSNAP2 RACK1 RAD21 NOP53 TBL1XR1 NAP1L1 CD44 PRPS2 EXOSC8 PIR ATF4 ANXA7
MRPL3 DHX15 PHLDA1 ATP5F1A RPS15A RPL12 IFRD1 SERPINA3 TCEA1 ATP5PO SLC3A2 RPL9
